Set: LJP005 HCC515 24H-tozasertib-10
Species: Homo sapiens
Database: Enrichr library LINCS L1000 Chem Pert
Set type: genes differentially expressed after treatment with a drug or compound
Resource: https://clue.io/

Up-regulated or higher (67):
- FDFT1 (farnesyl-diphosphate farnesyltransferase 1)
- MSMO1 (methylsterol monooxygenase 1)
- CYP51A1 (cytochrome P450 family 51 subfamily A member 1)
- H2BC12L (H2B clustered histone 12 like)
- H2BC5 (H2B clustered histone 5)
- MAN1A1 (mannosidase alpha class 1A member 1)
- MSMB (microseminoprotein beta)
- IDH1 (isocitrate dehydrogenase (NADP(+)) 1)
- ALCAM (activated leukocyte cell adhesion molecule)
- SQLE (squalene epoxidase)
- ENPP4 (ectonucleotide pyrophosphatase/phosphodiesterase 4)
- H2BC21 (H2B clustered histone 21)
- H2AC6 (H2A clustered histone 6)
- CD24 (CD24 molecule)
- CDH1 (cadherin 1)
- EPHX1 (epoxide hydrolase 1)
- DSP (desmoplakin)
- ALDOC (aldolase, fructose-bisphosphate C)
- TSC22D3 (TSC22 domain family member 3)
- RNASE4 (ribonuclease A family member 4)
- CBS (cystathionine beta-synthase)
- MAOA (monoamine oxidase A)
- SCD (stearoyl-CoA desaturase)
- ACSL1 (acyl-CoA synthetase long chain family member 1)
- HMOX1 (heme oxygenase 1)
- DAXX (death domain associated protein)
- SELENOP (selenoprotein P)
- GSTA1 (glutathione S-transferase alpha 1)
- BEX1 (brain expressed X-linked 1)
- ASS1 (argininosuccinate synthase 1)
- NUPR1 (nuclear protein 1, transcriptional regulator)
- CCL20 (C-C motif chemokine ligand 20)
- MUC1 (mucin 1, cell surface associated)
- EPB41L3 (erythrocyte membrane protein band 4.1 like 3)
- RBM47 (RNA binding motif protein 47)
- INSIG1 (insulin induced gene 1)
- SULT1C2 (sulfotransferase family 1C member 2)
- HMGCR (3-hydroxy-3-methylglutaryl-CoA reductase)
- PLA2G2A (phospholipase A2 group IIA)
- ASNS (asparagine synthetase (glutamine-hydrolyzing))
- TMSB15A (thymosin beta 15A)
- S100A10 (S100 calcium binding protein A10)
- TSPAN13 (tetraspanin 13)
- RPS4Y1 (ribosomal protein S4 Y-linked 1)
- DHCR7 (7-dehydrocholesterol reductase)
- SFN (stratifin)
- CYP1B1 (cytochrome P450 family 1 subfamily B member 1)
- CA12 (carbonic anhydrase 12)
- CRYAB (crystallin alpha B)
- SLC25A1 (solute carrier family 25 member 1)
- CENPE (centromere protein E)
- CRABP2 (cellular retinoic acid binding protein 2)
- PENK (proenkephalin)
- PDZK1 (PDZ domain containing 1)
- LSS (lanosterol synthase)
- C5AR1 (complement C5a receptor 1)
- ME1 (malic enzyme 1)
- ACLY (ATP citrate lyase)
- SLC7A7 (solute carrier family 7 member 7)
- CDK19 (cyclin dependent kinase 19)
- HMGCS1 (3-hydroxy-3-methylglutaryl-CoA synthase 1)
- GULP1 (GULP PTB domain containing engulfment adaptor 1)
- GRB14 (growth factor receptor bound protein 14)
- NEBL (nebulette)
- DDAH2 (DDAH family member 2, ADMA-independent)
- SELENBP1 (selenium binding protein 1)
- H1-2 (H1.2 linker histone, cluster member)

Down-regulated or lower (45):
- ARL4C (ARF like GTPase 4C)
- CXCL13 (C-X-C motif chemokine ligand 13)
- CD200 (CD200 molecule)
- CDKN2A (cyclin dependent kinase inhibitor 2A)
- NOLC1 (nucleolar and coiled-body phosphoprotein 1)
- XIST (X inactive specific transcript)
- RRM2 (ribonucleotide reductase regulatory subunit M2)
- C1QBP (complement C1q binding protein)
- WWTR1 (WW domain containing transcription regulator 1)
- SMC1A (structural maintenance of chromosomes 1A)
- TYMS (thymidylate synthetase)
- P2RX5 (purinergic receptor P2X 5)
- LOC100505650
- SPRY2 (sprouty RTK signaling antagonist 2)
- DUSP6 (dual specificity phosphatase 6)
- PLAC8 (placenta associated 8)
- SYNJ2 (synaptojanin 2)
- CCNE2 (cyclin E2)
- IFRD2 (interferon related developmental regulator 2)
- TFDP1 (transcription factor Dp-1)
- MACF1 (microtubule actin crosslinking factor 1)
- MICAL2 (microtubule associated monooxygenase, calponin and LIM domain containing 2)
- TM4SF1 (transmembrane 4 L six family member 1)
- NPAS2 (neuronal PAS domain protein 2)
- RUNX3 (RUNX family transcription factor 3)
- PRSS3 (serine protease 3)
- FOSL1 (FOS like 1, AP-1 transcription factor subunit)
- ASRGL1 (asparaginase and isoaspartyl peptidase 1)
- ARHGDIB (Rho GDP dissociation inhibitor beta)
- SRPX (sushi repeat containing protein X-linked)
- EPHA2 (EPH receptor A2)
- CHIC2 (cysteine rich hydrophobic domain 2)
- SPARCL1 (SPARC like 1)
- MCM4 (minichromosome maintenance complex component 4)
- MTHFD1 (methylenetetrahydrofolate dehydrogenase, cyclohydrolase and formyltetrahydrofolate synthetase 1)
- PRKDC (protein kinase, DNA-activated, catalytic subunit)
- MCAM (melanoma cell adhesion molecule)
- JUN (Jun proto-oncogene, AP-1 transcription factor subunit)
- NME1 (NME/NM23 nucleoside diphosphate kinase 1)
- IGFBP3 (insulin like growth factor binding protein 3)
- CDK4 (cyclin dependent kinase 4)
- ACOT7 (acyl-CoA thioesterase 7)
- PLAT (plasminogen activator, tissue type)
- SRM (spermidine synthase)
- PXMP2 (peroxisomal membrane protein 2)
